# MCF7 PREDNISONE 10UM 24H

Organism: Homo sapiens
Source: Enrichr library Sciplex Drug Perturbation Signatures 2025
Set type: genes differentially expressed after treatment with a drug or compound
Resource: https://jaspar.elixir.no/

Up-regulated or higher (499):
KRIT1, EIF5B, BMPR2, GNAQ, ZNRF1, CCND1, DHTKD1, DHCR7, SUGP2, TRIR, NIPBL, CDC14A, CLTB, AKAP10, LARP1, CDC42BPB, THOC7, PA2G4, BCAS3, GPRC5A, EXOC2, GLCCI1, YME1L1, PRPF38B, AAK1,
RFX3, RALA, PHIP, POTEF, TGOLN2, SPG11, GATAD2B, NEBL, PTPRS, MAST4, SRRM1, PTTG1IP, DHCR24, SND1, CSDE1, ABCA5, TBC1D9, TXNRD1, DNASE2, ARTN, ZNF217, MDM2, TLN2, NPAS3, SHANK2,
TLN1, NRDC, SARS2, SAMD12, SETD2, WWC3, ZYG11B, YY1, EEF1A2, SERPINA3, STC2, EEF1B2, CHD4, IDH3G, EMCN, ABHD2, ARF1, NDUFB7, PRXL2A, SLCO3A1, NUDCD3, DOCK1, RPL39, RPS21, BRD2,
HLA-E, UGGT1, TXNIP, SSH2, ZNF148, KALRN, RNF216, CBX1, CDPF1, EPB41L5, COL4A5, IGDCC3, TKT, INSR, VPS13B, AP1S1, WIPF1, SH3D19, SYT12, CALR, SEC16A, ARHGAP24, SSR4, PPFIA1, PTPRK,
FOXO3, NAV1, SETX, PSMD6, THADA, CD24, XRCC1, IFI27, MTMR4, BRD3, FTH1, PATJ, EPRS1, RSL1D1, CADM1, AGAP1, LMAN2, CCDC88C, FBXW8, KIF3B, POGZ, EML4, NONO, INTS2, PPP3CA,
RPS6, ALCAM, DTNA, ILF2, TOP1, TUBA1B, HDLBP, PPM1G, GALNT15, MEF2A, PPP6R2, NDC1, ENO1, IFI6, NRP1, SLC39A9, GAREM1, AATF, NHSL1, KPNA4, CHD6, SUCO, WWTR1, GOLGA4, ELAPOR1,
PCSK6, DDIT4, KPNA6, CYRIB, RARS2, AARS1, GNA14, FZR1, POLR3A, ABL1, VTI1A, STARD13, TASP1, PBX3, EIF2AK1, ANKRD50, MYO5C, MED23, USP32, DLG5, SET, KAZN, ZNF721, ESR1, KRT19,
MAP4, CTSD, ZC3H14, BARD1, NCAPD2, SMARCA5, DNMT3A, MBNL1, WWP2, EWSR1, SLC2A1, NEDD4L, RERG, SSR2, BICD1, RABGAP1L, RPL8, APRT, COPG2, BRD10, TRIM27, COX8A, ZKSCAN1, DGKZ, GLG1,
SMARCC1, LYPD6B, LNPEP, RNGTT, PNN, GAPDH, MGME1, NBEAL1, TFDP2, TMTC2, SLC41A2, DNAJC5, GREB1L, RNF13, DNA2, KDM1A, CUL4A, BCL2, PARD3B, PCBP2, SLTM, TLK1, EXT1, TPT1, BTG1,
RPL4, MGAT5, CGGBP1, COMMD10, PITPNC1, CNNM2, HSP90AB1, OCLN, CSNK2A2, CHLSN, ZC3H4, CCDC6, EXOC4, SAR1B, NT5C3A, RPS8, TRPM7, RPL31, MAN2B1, NDUFA13, MRPS18B, ARRB1, SIL1, PLCXD3, AFG1L,
CSNK1G1, DPEP2, ZCCHC14, PABPC1, ABTB2, C2CD3, LARP4B, UBR4, SPECC1, RPL7A, LRRC58, HNRNPU, SAMD1, ADAM10, EPB41L1, LOC112694756, MED13, ATP8A2, MMP16, METAP2, GRB2, MCM7, NUP88, WWP1, PYGB,
RSRC1, FBXO11, GOLGA2, APBB2, DNAJB12, TLE5, NSMCE2, BCL2L1, MGMT, TLK2, PLXDC2, PHC3, ATP9A, BCAS4, SPIDR, TASOR2, WDR73, BPTF, SORT1, B3GALNT1, MBD5, EYA2, SCAF11, TMEM164, EEIG2,
FOXP1, EMP2, MLH3, SLC25A43, RPLP0, GTF2IRD1, PTPRJ, CERS2, GOLGB1, NR2F2, SIDT1, ARL3, PSMA5, UBE2H, MYO19, YTHDF2, RPS18, RPS3, RTN4, KDELR1, GOLPH3L, CLDN3, BRCA1, DNAAF5, SLC52A2,
MRPL13, SRGAP1, CMBL, UBE2I, CCDC85B, BRWD1, FAM133B, SEPTIN9, TSR1, CUX1, UPF2, FLNA, RABEP1, ARHGAP35, RNASE12, CLEC16A, SPC24, AEBP2, MLLT10, MDGA2, H2BC8, ARID3A, MBTPS1, FCHSD2, PIEZO1,
MAP7D3, CAPN9, CFAP97D1, HNRNPAB, RXRA, KAT6B, STK39, MAP3K1, SARAF, FUT8, THBS1, RNF130, GLRA3, TMSB4X, CMIP, MGST1, MAP3K3, ZSWIM5, RPL7L1, PSD3, CALCR, PPM1E, SYTL2, EPCAM, RRBP1,
SLC24A3, VPS72, BLVRB, RPL23, SQLE, RBL1, NQO1, HADHA, JMJD1C, XBP1, RPS5, LGALS3, FNBP4, CYB561, CGN, SSBP3, ABCC3, SRSF10, RPL37A, RPL12, PRKD2, PPP1R12B, ATP2A3, MLPH, SECISBP2,
COX4I1, USP54, CAMK2G, CALM3, TRIM56, DNAJC13, DOCK4, CDK17, TSLIG1, TSEN2, STC1, ELF3, PIAS1, SCAI, HSP90B1, SLC39A6, HILPDA, LRIF1, MYO1B, HMG20B, ARID1A, SON, MSI2, CDYL, FAM120A,
DDX49, NUP160, IQANK1, SMAD5, TOM1L2, PIK3CB, APOD, MPP2, PDS5A, CST3, SDK1, NIN, SPPL2A, PPP2R2C, PLCB1, ERC1, TAPBP, CCP110, SEC61A1, QRICH1, FXYD3, SYNPO2, RPL11, CSK, DPP8,
MED12L, MAP4K3, RPL15, ZNF623, LRP10, NOTCH3, NPNT, TPD52L1, RPS2, LDLRAD4, ERBB3, CNKSR3, G3BP1, EIF4G2, RPS29, ZMYM4, TTC3, QTMAN, KTN1, NAP1L1, SLC38A1, GINM1, MTPAP, IQCB1, SRSF11,
ATP11C, CPA6, JAK1, GOLM2, EPHA4, SH3GLB2, PHACTR2, MSL2, DNM2, TOB1, SYCP2, POLE2, PBX1, TPI1, ACTG1, PLXNA4, TTPAL, IRX3, UBTF, POLK, DIP2B, SCD, ZBTB20, TMEM150C

Down-regulated or lower (498):
LPP, DENR, NBPF19, SKA3, STK10, TAF3, EIF2AK3, GSPT1, FGF12, MAML3, NDUFV3, RMND5A, ZNF124, SLC44A1, HIPK1, CA4, ARHGEF12, KMT2E, AP4S1, SSBP2, KCNK1, RPL18, RNF115, PIP4K2A, EZR,
IPO9, DHX32, SUMF1, RNF149, EXOC6B, GPATCH8, MB21D2, HIVEP3, CLSTN2, GNGT1, PDE8A, IDH2, ANKS1B, E2F7, SLC4A10, OSBPL10, PRLR, UNK, UBE2B, UBN1, TPX2, KANSL1, AP3B1, GALK2, RAB7A,
SEC11A, CSE1L, GK5, TOP2A, NFAT5, RETREG1, VCL, STAT1, SKIC3, FAM13B, HSPB1, NR3C1, CSRP1, ST6GALNAC2, RPLP1, UBAP2, ARHGEF11, PPM1H, INVS, RDX, RABGAP1, ANKRD17, ODF2, PRKDC, UBXN7,
ZSCAN5A, YWHAB, PUM2, DNAJC1, RPS12, GALNT10, DNAJC22, TCF7L2, ASAP1, ZNF276, POLR2A, LTBP1, RPRD2, TOP3A, TNRC18, PCM1, H2AX, FAR1, SLC9A2, MZT2A, AREG, UVRAG, ZMYND8, FHIT, PPDPF,
ASH1L, PEX14, U2SURP, SULF2, CARMIL1, ETF1, MALRD1, TTC6, LMNB2, ELP2, ZC3H18, LCLAT1, STAG2, RPL29, RUFY2, ELL2, ERBB4, ATAD2B, AFF4, UBE4B, ADGRV1, TAOK3, CREB1, MIER1, GLYR1,
NPC1, CRIP2, OGA, FBXL17, MAPK1IP1L, CSNK1A1, PAN3, NPLOC4, MREG, MAN1A2, CLIP1, LONRF2, BICRAL, DNAAF9, RIC8B, TJP1, TRIM33, RPL28, ACTN1, DDX6, ATAD2, HS6ST3, RPS17, RAB10, WDR37,
TRIO, CHD3, FRS2, TRIM37, CTNNA3, LGALS3BP, TMEM132A, WWOX, CHPT1, ANK3, NR4A1, DLC1, RCOR1, ZNF91, GATA3, STK24, STAM2, DCPH1, SACK1B, FAM177A1, TPM4, OLA1, ABCA12, PPP2R5E, DAPK3,
GNAI3, RMND1, EVL, MAPK8, TMEM120B, SYAP1, SYNJ2, SAP130, LNX1, ACAD9, VARS1, PAFAH1B1, CCSER1, TAC4, ELOF1, KDM6A, PSEN1, TET2, AFTPH, ZXDC, LRSAM1, FCHO2, IGF1R, CYFIP1, GRHL2,
UBC, RBM10, MKI67, FBP1, AP3D1, SKI, CENPN, VSIG10, USP37, ENSA, UBA6, SATB2, TMPRSS4, TSC22D1, RPL27A, SFXN2, FDPS, IGFBP5, MYH9, NR2C2, SCAF8, SCFD2, NOL9, PKIB, RNF168,
LMNA, P2RX4, GFRA1, TMEM184A, VMP1, SEMA3C, ABAT, LRPPRC, WDPCP, TFF1, PNISR, CCDC170, DPYD, ARID2, RIPK2, AVL9, ACAP2, MANBA, WASL, MYBBP1A, HNRNPLL, CYP20A1, SUPT16H, HNRNPH1, GCLC,
CD55, XIAP, RLF, MARCHF1, DSCAM, RGS6, MECP2, PPP3CC, SLC25A5, PDIA6, TRIP11, HIF1A, MAP3K7, ITPKC, EIF3D, NUP62, CEMIP2, PCCA, TNKS2, PKM, GPHRA, AXIN1, FAM234A, PTPN3, PALLD,
PPM1D, ADCY1, ARHGAP21, UBB, PRKAG2, YWHAG, SLC25A1, DLGAP5, ZC3HAV1, CLIC4, RAB6A, MAP2K4, CLASP1, CADPS2, PRKCZ, TTF2, MPRIP, RAP1B, HMCN1, TMEM64, LLGL2, TANC2, MRPL48, PCNX1, RALGAPA1,
JARID2, YTHDC1, SIK3, UBL3, MTM1, KYNU, RPL35, PMEPA1, LITAF, AGFG1, MASTL, RAB12, FOXA1, PNPLA8, LAMP2, SLC35E2B, HACD3, SVIL, RTN3, TIMP3, STAT3, RPL35A, NRCAM, ITPRID2, SNX24,
PARD3, RAB11FIP3, NECAB1, ANLN, SNW1, TMEM117, CTNNB1, PAWR, HERC4, PTPN1, ADAMTS19, LRBA, HECW2, UBE2D2, SETD5, NRIP1, TAF15, ZNF638, GREB1, TFAP2C, CREBBP, UBA52, RAB31, SIPA1L1, DCAF10,
SPTBN2, BRIP1, RRP7A, RUFY1, ANKRD11, CHURC1, PLEKHG2, SRPK2, TPM3, VPS13D, HSPD1, CHEK2, NAA25, AK1, KRT8, MRTFB, WBP11, GTF3C2, LMBR1, MIDEAS, FLOT1, RSU1, CAMSAP2, CBX5, GNAS,
ZER1, PREX1, ARHGAP32, NOS1AP, RPLP2, LRP1B, DAAM1, COX6C, S100A11, LRRFIP2, SPAG9, NR6A1, TOP6BL, TANGO6, PPM1B, PRKCH, RAPGEFL1, WEE1, ZNF292, ZFAND3, SOS1, NAMPT, NUP214, USP11, FMN1,
HIBCH, TMEM135, BAZ2B, SLMAP, PTRH2, KATNIP, RIPK1, SNRPD2, BTN3A3, RMDN1, TOGARAM1, NUMB, HM13, MCCC1, LPCAT1, TMEM245, TRAPPC9, CTSA, TFRC, BMPR1A, ZBTB4, EPHB4, RB1, CALU, EPS15,
PACS2, MAPK1, CTDSPL2, KNL1, MEAK7, LAMP1, GCH1, MON2, DOCK7, CELSR1, SPATS2, DST, GPC6, KDM5B, GPR137C, NHP2, LUC7L, CCDC7, NCAM2, PHTF2, DIP2A, SEPTIN7, PLCB4, ARL8B, PFKL,
RPL32, IDI1, OSBPL9, AKAP13, YWHAZ, TRPS1, RFX7, SUPT4H1, ZBED4, PLEC, PTK2, SCLT1, RNASE3, FIS1, THSD4, SPINT2, SCYL1, CENPP, TRERF1, PCSK2, ARHGAP10, RAD51B, PARD6B, HECTD1, SLC39A10,
MACF1, LRIG1, PTBP3, MACROD1, MYB, ZNF14, RAPGEF1, VEZT, PRRC2B, B4GALT1, DDAH1, USP33, PDE7A, SENP5, SMARCB1, GSE1, ZNF785, XPO1, DIDO1, MAGED2, USP42, RERE, TRA2B
